Sulfaguanidine
Homo sapiens, Enrichr library LINCS L1000 Chem Pert Consensus Sigs

Set type: genes differentially expressed after treatment with a drug or compound
Resource: https://maayanlab.cloud/sigcom-lincs/#/Download

Up-regulated or higher (244):
ABCA8, ABHD17A, ADGRF5, AGTR1, AMIGO2, AMOTL2, ANGPT1, ATP8A1, BBOX1, BICC1, BMI1, C7, CACNA2D2, CADM1, CALML3, CAMP, CANT1, CAPN3, CASD1, CAVIN3, CCN1, CCN2, CCNG2, CCP110, CCR2,
CDC42EP3, CELF3, CENPT, CERK, CFD, CGA, CGRRF1, CHEK1, CHGB, CHI3L1, CHKA, CHTOP, CLC, COBL, COLEC11, COPS7A, CPB1, CREB3L2, CRISP3, CRYAB, CRYBG3, CSRP1, CXCL12, CXCL14, DCN,
DDX39A, DEFA4, DEGS1, DENND1B, DHRS2, DIPK1A, DLC1, DLK1, DNAJB1, DOCK4, DOCK9, DSC2, DSG3, DUSP1, EEF1D, EFEMP1, EGF, EGFL7, EGR1, ELANE, ELF5, EML4, ENG, ESRP1, ESRP2,
FARP1, FBLN5, FGFR3, FLNB, FLRT3, FMO1, FOLR1, FOXC1, FRZB, FST, FXYD2, G3BP1, GALNT11, GATM, GLDC, GNAS, GNG11, GOLGA8A, GPNMB, GRIA2, GSE1, GSTA1, GTPBP8, HMG20B, HOMER3,
HOPX, HOXC4, HOXC6, HPCAL1, HSBP1, HYAL2, ID4, IER2, IGF2BP3, IL17RB, IL33R, IMPA2, ITGA5, ITM2B, JUND, JUP, KAZN, KCNJ15, KIF5C, KLK5, KRT10, KRT16, KRT7, LDOC1, LGR4,
LIMCH1, LRP2, LRPPRC, LRRN3, LY6E, MAGEA3, MAGEB2, MALL, MAN1C1, MAP7, MARCKSL1, MEF2C, MT1F, NANOG, NDRG1, NFATC3, NFKB2, NNMT, NPEPL1, NPIPB3, NPTX1, NR1H2, NRCAM, NRP1, NUP210,
NUP85, NUTF2, NVL, OPHN1, PAFAH1B1, PAIP2B, PAX6, PBX3, PDGFRA, PDZK1IP1, PEG10, PEG3, PKIA, PLCXD1, PLK1, PNMA8A, POLR1D, PON3, PRG2, PRIM1, PRKX, PRSS21, PTN, PTPN13, PTX3,
QSOX1, RAB3B, RAC2, RASA2, RBP1, RELN, RHOBTB3, RNASE2, RNASE3, RPL36, RRP8, RYBP, S100A12, S100A6, SCNN1B, SF1, SFRP1, SGCE, SLC43A3, SLCO3A1, SLPI, SNCAIP, SOBP, SOX10, SPHK1,
SPINT1, SPRR1B, STAR, STUB1, TACSTD2, TAGLN, TBP, TCIM, TCN1, TFAP2C, TFF3, TFPI2, TGFBR3, THBS2, TM4SF1, TMEM204, TMEM45A, TNC, TPM4, TPPP3, UMOD, UNG, UTRN, VAMP8, VPS28,
WWC1, YWHAE, ZC2HC1A, ZDHHC13, ZNF134, ZNF136, ZNF175, ZNF211, ZNF224, ZNF264, ZNF304, ZNF329, ZNF419, ZNF44, ZNF544, ZNF551, ZNF586, ZNF671, ZNF93

Down-regulated or lower (250):
TMEM35A, IQGAP2, CIRSR, ERAP1, COL11A1, PPME1, BPIFA1, ADH1C, MSMB, INHBB, GM2A, COPS8, PYGB, FBLN2, PLOD3, TIMP1, HIRA, RAD23B, NCK1, SH3TC1, PTGER3, SEC23A, ACKR3, SPARCL1, CST3,
SRD5A1, ATP1A2, CHI3L2, INSR, GLUL, MAGED1, CARMIL1, HNMT, HSPA4L, VEGFA, TBC1D31, PHLDA2, SLC2A1, AMPD2, RIOK2, ISG15, AGR2, HMGCS2, STEAP1, DBN1, AOC3, IDH1, MUC5B, LAMB3, GABRE,
HIBCH, EIF1AY, POU2AF1, SCGB1A1, KDM5D, NT5E, MS4A6A, GRN, NQO1, ISG20, MME, COL5A2, GAD1, HIPK1, ELOVL5, CYP1B1, CX3CR1, TLR4, CCNB1, CXCL9, XK, NEU1, CALML4, SLC26A3, ORM1,
IRF8, LGALS3, NEFH, GGH, APOD, ITGB5, RTN4, ALDH5A1, LTA4H, SELENBP1, ANG, HLA-F, TMEM131, CUX2, CAV1, KLHDC2, SERINC3, TNFAIP8, LRP10, S100P, CAST, SULF1, CD69, RNH1, ARPC2,
MAFB, DDX24, SNAP25, CORO1A, TM7SF3, PPT1, NKX3-2, CAP2, TUBB2A, MYH10, ALOX5, CKB, AKR1C2, RGS10, VCL, ZIC1, PNMA1, TFRC, NANS, SELE, AKR1C3, KDSR, IRS2, WFDC2, SAT1,
ALDH2, MSLN, CES1, LOXL1, ZNF423, PRR7, RETSAT, ITGAE, MNDA, RAB15, SLC22A4, BIK, CPT1A, DDX3Y, CXCL2, MTHFD2, TMC5, ISCU, AHNAK2, LEF1, IRS1, IFI27, BAG3, CXCL13, TNIP1,
PLAC8, CDH17, GCLC, ALDH1A2, SCML1, ETNK1, GPX2, CTSH, CYP4B1, CBR3, FOXF1, TMPRSS4, EIF5B, YWHAH, PRPF4, TRIB2, SEC14L2, COCH, POSTN, RUBCNL, PIP, FUCA1, APOC1, SLC16A1, F12,
PHF20, FCER1G, SCD, SLC7A5, SLC5A6, S100A10, SLC24A3, CFB, GPRC5A, GHR, EAPP, BASP1, ADORA2B, PIR, HLA-E, CEACAM5, TGFBI, GADD45G, ABCC1, EPYC, TBC1D8, UCP2, STK10, CERS6, TAP1,
SLC30A5, G0S2, LRP4, SYT1, SQLE, TSPAN3, CCL20, SORD, PITPNC1, ACAT2, CX3CL1, NKX3-1, SERPINA1, AKR1C1, SORBS1, VWF, MUC4, PIN1, ROBO1, SERPINF1, CD86, TOMM34, GCHFR, HSPD1, FABP4,
FCGRT, EPB41L3, E2F2, MSRA, SYBU, CXCL8, ANXA2, TSPAN8, SHB, HMGCS1, MYB, STXBP6, KLF10, PAGE4, SLC12A7, PRKAR2B, MMP12, SPTBN1, TSPAN7, HP, NFE2L1, ALDH1A1, EPS8, PSMB9, REEP5
